Set: LJP006 MCF10A 3H-radicicol-0.37
Species: Homo sapiens
Database: Enrichr library LINCS L1000 Chem Pert
Set type: genes differentially expressed after treatment with a drug or compound
Resource: https://clue.io/

Up-regulated or higher (57):
- AHSA1 (activator of HSP90 ATPase activity 1)
- AKR1B10 (aldo-keto reductase family 1 member B10)
- AKR1C1 (aldo-keto reductase family 1 member C1)
- AKR1C2 (aldo-keto reductase family 1 member C2)
- ALDH1A1 (aldehyde dehydrogenase 1 family member A1)
- AUTS2 (activator of transcription and developmental regulator AUTS2)
- CACYBP (calcyclin binding protein)
- CDC50B (cell division cycle 50 P4-ATPase accessory subunit B)
- CEACAM6 (CEA cell adhesion molecule 6)
- CHORDC1 (cysteine and histidine rich domain containing 1)
- COL21A1 (collagen type XXI alpha 1 chain)
- COL9A3 (collagen type IX alpha 3 chain)
- CRYAB (crystallin alpha B)
- CSRP2 (cysteine and glycine rich protein 2)
- CXCL5 (C-X-C motif chemokine ligand 5)
- CXCL8 (C-X-C motif chemokine ligand 8)
- CYP4F3 (cytochrome P450 family 4 subfamily F member 3)
- DIO2 (iodothyronine deiodinase 2)
- DNAJA1 (DnaJ heat shock protein family (Hsp40) member A1)
- DNAJB1 (DnaJ heat shock protein family (Hsp40) member B1)
- DNAJB2 (DnaJ heat shock protein family (Hsp40) member B2)
- E2F2 (E2F transcription factor 2)
- FGFR3 (fibroblast growth factor receptor 3)
- FOLR1 (folate receptor alpha)
- FXR1 (FMR1 autosomal homolog 1)
- GPX2 (glutathione peroxidase 2)
- HMOX1 (heme oxygenase 1)
- HSP90AA1 (heat shock protein 90 alpha family class A member 1)
- HSPA1A (heat shock protein family A (Hsp70) member 1A)
- HSPA2 (heat shock protein family A (Hsp70) member 2)
- HSPA5 (heat shock protein family A (Hsp70) member 5)
- HSPA6 (heat shock protein family A (Hsp70) member 6)
- HSPA8 (heat shock protein family A (Hsp70) member 8)
- HSPB1 (heat shock protein family B (small) member 1)
- HSPB8 (heat shock protein family B (small) member 8)
- HSPH1 (heat shock protein family H (Hsp110) member 1)
- ITM2A (integral membrane protein 2A)
- KRT13 (keratin 13)
- MAP7 (microtubule associated protein 7)
- MLLT11 (MLLT11 transcription factor 7 cofactor)
- MMP12 (matrix metallopeptidase 12)
- MNAT1 (MNAT1 component of CDK activating kinase)
- NIBAN1 (niban apoptosis regulator 1)
- P4HA2 (prolyl 4-hydroxylase subunit alpha 2)
- PENK (proenkephalin)
- PLCB4 (phospholipase C beta 4)
- PLS3 (plastin 3)
- PRUNE2 (prune homolog 2 with BCH domain)
- SELENOW (selenoprotein W)
- SERPINH1 (serpin family H member 1)
- SNAP25 (synaptosome associated protein 25)
- SORD (sorbitol dehydrogenase)
- SPINK1 (serine peptidase inhibitor Kazal type 1)
- SPR (sepiapterin reductase)
- SPRR3 (small proline rich protein 3)
- TMEM97 (transmembrane protein 97)
- TSPYL5 (TSPY like 5)

Down-regulated or lower (70):
DUSP4, PHLDA1, RHOB, GEM, MEF2C, ATP6V1A, ADRB2, ETS2, BCAR3, THBS1, TNC, KRT15, RTN1, EPHA2, F2RL1, JAG1, MT1HL1, NT5E, JADE2, MSMB, NFKBIA, TIPARP, CD36, HMGA2, MAFF,
MT1E, EGR3, ARHGAP12, MT1G, GRB14, KLF9, ZFP36L2, ITGA6, SOX9, CD9, CCNG2, PLAT, ANPEP, ADIPOQ, HES1, PTPRK, PCK1, FOSL1, IER3, MCL1, APOD, GADD45A, LRRC17, AREG, LIF,
DKK1, DDIT4, ALDH7A1, MYC, EREG, DUSP6, LTF, AHR, MT2A, MT1H, TSC22D3, NFIL3, BIRC3, SINHCAF, ZFP36, EMP1, DSP, NR4A2, TM4SF1, MT1X
